Organism: Homo sapiens
Source: Enrichr library RNAseq Automatic GEO Signatures Human
Set type: genes differentially expressed between conditions of a GEO RNA-seq study

Up-regulated or higher (250):
H2BC9, DLK1, SMTNL1, RTN3, ASPNAT, IDH1, CHST6, NAE1, SOX11, CHAF1B, PITX3, PRIM1, MOCOS, ENHO, ADAM22, RRM1, MCM7, HES5, USP44, NALF2, ZNF728, DNA2, SLC29A1, GRIA4, CENPV,
TRAP1, ARRB2, FANCA, SYNGR3, MATK, LRIG1, TGIF2, TSLIG3B, TCF3, UQCC2, C1QTNF4, PSAT1, KDM1A, LHX9, NCAN, ILF3, CRYGD, CKS1B, GMNN, HAUS6, NPM1P39, HILPDA, NUP35, PTBP2, EMID1,
PELI1, ARHGAP45, CENPU, FUT9, DCTPP1, LEMD1, HAUS1, SMOC1, SFRP1, MCM10, DOC2A, PHYH, GLYATL1, SUV39H2, TMA16, FABP7, PODXL2, CDC7, SUCLG2, POLD3, PCNA, NLGN3, RNF175, CCNJ, SLCO4A1,
SAP30, FAR2P2, ORC1, TFAP4, ACTR3B, FAM111B, SIGLEC10, ZNF732, H2AZ1, GINS2, UNG, SPIDR, NKAIN1, ZNF736, RP11-644F5.10, FBL, LHX2, SFMBT1, TIMELESS, RAD51AP2, RGMA, HELLS, DENND1A, PLAGL1, GPR63,
XRCC3, FGF9, TBC1D31, MYCN, RRP7BP, RAET1K, SRSF7, CBX2, RP11-364B14.3, CHAC2, NMRK2, FCHO1, RPS6KL1, DUSP4, GARIN1B, TBR1, THYN1, CACNG7, GLYATL2, FEN1, SOX2, KIF15, DEPDC1B, POLR2D, HPRT1,
ETV5, FOLH1, C17orf75, LSM6, ZNF670, UGT8, VRK1, ZNF878, GPR27, CACNB4, RPA2, PIM1, HMGN2, RIMKLA, ARVCF, RP11-795F19.5, UBE2L6, SALL2, RRP1B, MRPL42, LSM2, HRH3, FBXL14, CNBP, FEZF2,
ZNF835, TERT, SLITRK5, UTP18, KIF26A, PCLAF, AC006011.4, CHODL, BLM, ASF1B, IPO5P1, CHRNA5, EXOSC9, DDX11, RANBP1, MSH6, PAQR4, RFC4, AC064850.4, FHOD3, PPAT, H2AZ2, CSE1L, ZC4H2, LSM5,
PAIP2, KLHL23, CDCA4, NRARP, SOX21, GPRC5B, CDC25A, MAGEE2, VAV3, EED, PKIA, CAMK2B, GASK1A, RNF112, TFDP2, GALNT14, CNNM1, SAAL1, TMEM179, HNRNPD, AC026248.1, IMPA2, SEPTIN3, FOXN4, CSPG5,
HDHD5, ANGPTL1, CELF5, ELP5, EZH2, ZNF726, EOMES, MFNG, CALN1, UBE2T, PHF6, CCNB1IP1, TDP1, BTBD17, C4orf46, TMEM151B, SHISAL2B, PSTPIP1, FLT4, PIMREG, ZNF710, ALPL, AMIGO3, SORD, EFL1,
GCSHP5, PARD6A, PMS1, PTP4A3, EXOSC7, GLP1R, KCNAB3, RBMX, GABRA3, NME4, SNRPE, SOX1, CHN1, USP3, KNOP1, TMEM163, MPPED2, RORB, PTPN5, MCM2, RCOR2, MPPED1, SNRPF, RMI1, SNRPD1

Down-regulated or lower (250):
MYH15, ITPRIPL2, SRGAP1, MAST4, MXD4, DSTYK, KIF3B, JAZF1, SLC12A9, PLA2G15, SNTB1, IQUB, FSTL1, CLEC16A, ERICH5, MMP24OS, SNAI2, IL2RB, PTPN14, CCPG1, SLC1A1, SGK3, TNS3, TSPAN9, NFAT5,
TNFSF12, MS4A4A, TAX1BP1, PARVA, LRCH1, VPS13D, ARMC9, SIAE, ZBED6, SLC2A9, TRAM2, COPZ2, TENM2, IFNE, USP53, BCL9L, DLC1, SPTAN1, OPTN, GGCX, PRICKLE2, KRT8P3, CCDC85A, MED13L, SLC9A7P1,
COL18A1, STAT2, LEPROT, VASN, BMAL1, MAPKAPK2, KRT15, RIC1, SERINC1, CTTNBP2NL, ATP10D, RASGRF2, RHOC, ERC1, BAMBI, TP53INP1, FZD10, NIPAL2, IFNWP19, EFEMP1, RIN2, CALCOCO1, PDGFRB, SH3BP5, CLN8,
BACE2, GOLGB1, PSAP, KRT19, ADTRP, GDF6, SH3GLB1, SSH1, S100A13, AC241377.1, SPATS2L, MRS2, VAMP5, LAMP3, CKAP4, ACTRT3, TRIP11, KRT18, RPL29P19, SMPD1, MSX2, RAB7B, FAM89A, EPB41L3, CPE,
THAP12P8, TMEM200A, MAFB, TRIP6, ORC4, HIPK3, RP11-426L16.10, VLDLR, ZSWIM8, LDLRAP1, RBL2, TMF1, GPR17, TJP1, RETSAT, ARHGEF1, ATOSA, CPEB4, CTBS, ACADL, MAN2A1, OTUD1, CHST15, C6, ATP1B1,
KLF6, DSEL, P3H2, SHLD2P3, WBP1L, PLEK2, PRDM6, CNTN4, IL6ST, PLA2R1, KCNE1, ARHGAP10, SLC2A13, TCERG1L, LAYN, TEP1, NPHP3, LTK, TGFB2, ABHD4, AC013461.1, ZFYVE1, TMED7, ADARB1, MEGF6,
DENND2B, EVA1B, TENM3, RP11-57K17.1, S100A3, WNT9A, SIDT2, DOCK4, JHY, MATN2, PACS1, CACNB3, COL22A1, LGSN, F5, ADAM19, RHOQ, CFAP45, ZNF641, SLC4A2, DST, REEP5, RASL12, HTRA1, CITED2,
SPARC, AHNAK, GOLIM4, SYNE1, CPEB2, TANC1, CCDC80, ARID5B, FOXQ1, AGPAT3, SIRT2, ALCAM, SEMA3C, ITIH5, LAMB2, PCYOX1, TMEM130, ST7, HOATZ, SGSH, TNFRSF19, CTSD, GNG12, ACTR8, THBS3,
AK3P5, PLXNA2, ATP6V0D1, PLEC, CTSZ, DSE, ROGDI, VGLL4, LIMS2, IL13RA1, PPP1R15A, KRT8, PRAG1, FRS2, APLP2, RSRP1, RAB30, PLEKHM1P1, AAK1, ULK4, GRN, LGALS8, NCOA4, SLFN5, MIMS2,
FBRS, TBC1D12, USP35, TNNT2, TCEA1P2, PDE4DIP, C1orf198, CCDC71L, HELZ, SMARCA2, SYTL5, COL1A2, RRBP1, HS3ST1, MBD5, LEPR, DCDC2, ADAP2, NR2F2, ATP7B, RAPGEF3, RREB1, LRP1, IL1R1, TCTA

Gene set: Deviation Stage Mbd5-Associated Mand GSE141835 1
Study: GSE141835
